Organism: Homo sapiens
Source: Enrichr library LINCS L1000 Chem Pert Consensus Sigs
Set type: genes differentially expressed after treatment with a drug or compound
Resource: https://maayanlab.cloud/sigcom-lincs/#/Download

Up-regulated or higher (247):
ACSL1, ACTN1, ADH1B, AGTR1, AHNAK, AKAP12, AKR7A2, ALCAM, ANG, ANOS1, ANXA5, APPBP2, ARHGEF40, ARMCX1, ARMCX3, ATG3, ATP5MC2, ATP6V1B2, ATP8A1, ATP8B1, AUTS2, AZU1, BASP1, BCAS2, BEX1,
BGN, BMP4, CACNA1A, CAD, CD14, CD302, CD36, CDK5R1, CDO1, CEMIP, CENPX, CEP57, CFD, CHGB, CLC, CLCN4, CLNS1A, CLU, COPS7A, COQ8A, CRABP2, CRK, CSTA, CTNNA2, CTSG,
CX3CR1, CXCL12, CXCL5, CYB5A, DACH1, DCLK1, DCX, DDX1, DDX21, DDX3Y, DEFA5, DEPP1, DMXL2, DST, EDNRB, EFEMP1, EHD3, ELANE, ENAH, ENO2, ENPP2, EXOSC5, F12, FABP4, FBP1,
FEZ1, FGF13, FIS1, FMO3, FNDC3B, FSCN1, FSD1, FXR1, GAP43, GATM, GC, GCH1, GLA, GPM6A, HIP1, HNMT, HNRNPR, HPCAL1, IMP3, INA, INSM1, ITGB1BP1, JMJD6, KCNS3, KRT7,
LAPTM4A, LDOC1, LGR5, LIMA1, LIMCH1, LPCAT1, LRP4, LRRC59, LSM4, LTF, LYST, LYZ, MAB21L1, MAMLD1, MAN2B1, MAP3K5, MAPK6, MCTP1, MED24, MID1IP1, MMP3, MNDA, MPO, MREG, MRPL19,
MRPL33, MRTO4, MS4A3, MYBPC1, NCF2, NDRG2, NECAP1, NES, NFKB2, NME1, NOTCH2, NR4A2, NREP, OLFM4, P4HB, PARP2, PBX3, PCNA, PCSK1, PDE4B, PDGFRA, PELI1, PFDN2, PIP, PKIA,
PLEK, PLPPR1, PNPO, PON3, PPA1, PRDX2, PREB, PRKCH, PRTN3, RAF1, RBM34, RETREG2, RFC2, RHOBTB3, RNASE2, RNASE3, RND3, RPL10, RPS17, RSAD1, RSL1D1, RSL24D1, RTN1, RTN2, S100A8,
S100A9, SCARA3, SCG3, SCGB2A2, SDC1, SEC24C, SELL, SH3BGRL3, SH3BP4, SH3YL1, SHB, SHMT2, SHOX2, SIRPA, SKP1, SLC39A14, SLC5A6, SMC1A, SMYD3, SNAI2, SNAP25, SORBS2, SOX9, SPOCK2, SPRY2,
SRGN, ST3GAL5, STEAP3, STMN2, SUV39H1, TBX3, TCF12, TCF7L1, TCN1, TFF1, TIMP4, TLR4, TM4SF4, TM9SF2, TMEM123, TMEM87A, TNC, TOB1, TP63, TPD52, TRIM16, TRIM2, TSC22D2, TSPAN3, TYMP,
TYROBP, UBQLN2, UBXN7, UCK2, UNC13B, UST, UTP18, VAMP8, WDR45, WIF1, XPO7, XPOT, YME1L1, YRDC, ZBTB18, ZEB1, ZKSCAN1, ZMAT4, ZNF22, ZNF281, ZNF302, ZNF331

Down-regulated or lower (246):
PICALM RUBCNL CFI FOXO1 PRKCQ S100A10 TPSB2 CD69 SPRY1 PNMA8A PTP4A3 ATP6V1D NOS3 PLEKHA4 NPY1R SULF1 IFITM3 CD2 EED UBE2L3 COL15A1 PNMA1 COL2A1 CKB IFI27
SLC25A1 AP1G2 GYPC RAMP1 CS HLA-DMB DNAJC7 LGALS3BP GCNT3 MMP11 RDH11 SLC2A4RG CD79A ECM1 EFNB2 ACTB DNAAF1 IGF1 CCN1 PRKCB LPAR6 CLASRP STEAP1 MRPL16 PLVAP
GGT1 CLEC2B TMX4 PRAME PTGER3 NCKAP1L FAH MALL KRT18 WWTR1 AKR1C3 SMTN HS2ST1 ARHGEF5 DPYSL3 YWHAH DLD AKR1C1 ISOC1 ARRB2 PLOD2 ELF3 ABCC4 U2AF1 SPON1
KLK11 ACLY COL18A1 AKR1C2 GPX3 TFPI2 TPSAB1 CLDN10 TACSTD2 NQO1 UBE2C AHNAK2 LYN PRUNE2 TM4SF1 P2RY14 RPP38 TXNIP PLCH1 EBNA1BP2 DLK1 HPGD AQP1 TFPI AK4
CYBA A2M AIFM1 IGF2BP3 KIFAP3 WFDC2 EIF5A ITGAE TNNT1 KLK8 GLB1L2 RANBP1 CTSV PRKAR2B OAS1 PAFAH1B1 RUVBL2 LCN2 COL5A2 CD34 GSTM3 PFKL MUC16 DES SERPINA5
SKAP2 ATP2B4 CNN1 BANK1 CP PDZK1IP1 PLAAT4 CYTL1 AGPAT2 KLK10 ITGA6 ACAA2 PTGS1 TLK1 FZD4 PALM IMPA2 LGR4 SLPI AKR1B10 RBP4 ALOX5 DMBT1 QPRT TUBB6
PPP1R13B ST6GAL1 E2F2 ALDH1A3 XK LAPTM4B DEFB1 C3 PKP2 CHMP4A UBE2M GNAS UQCRFS1 SPAG4 HOXB7 DLST DAPK1 AMIGO2 DYNLRB1 FZD6 CCDC198 CRIP1 CARHSP1 IFITM1 CRIP2
ISG20 IGFBP5 AOC1 FBXO34 CDC25B GSN RANBP9 HLA-DMA COCH ALDH1A2 SLC3A1 GJA1 IDO1 OSBPL3 NCK1 FBXO21 TGFBR2 HACD1 JUP MFAP5 HDDC2 KLK7 FUT8 ESR1 SPP1
AKR1B1 PRMT1 S100A2 HACD3 ACAT1 DPP3 PTGIS IARS2 LBH PHF11 HGD CDC45 COL4A2 SLC4A4 PAEP TAF15 MEIS2 MDK TGIF1 TCL1A TXNDC9 EPCAM PERP CITED2 MRPL40
SOX17 S100A13 GULP1 ZNF165 HEBP1 TRAPPC3 PROM1 UCHL1 WT1 GATA6 FILIP1L CASP8 SH3TC1 MECOM NME5 THBS1 GALNT12 CCL20 CLDN3 CCN2 TESC

Gene set: Apomorphine
